Gene set: Piroxicam-14 mg/kg in CMC-Rat-Kidney-5d
Species: Rattus norvegicus
Database: Enrichr library DrugMatrix
Set type: genes differentially expressed in rat or human cells and tissues after a compound
Resource: https://ntp.niehs.nih.gov/drugmatrix/

Up-regulated or higher (342):
Mrpl9, Lactb2, Slc37a4, Slc38a2, Pgap6, Nptxr, Ppp2ca, Dlat, Auh, Hadh, Nit2, Cfap20, Snn, Acy1, Tmlhe, Plrg1, Tfam, Perp, Nfe2l2, Sephs1, Strip1, Srsf11, Fth1, Hspa8, Rnaset2,
Abhd14a, Hao2, Scoc, Cops4, Ube2b, Sephs2, Acaa2, Mpdu1, Eif4a1, Rpl13a, Rhoc, Selenof, Kgd4, Retsat, Psmb4, Dpyd, Brk1, Eif2s2, Acadm, LOC494529, Psmb7, Aadat, Timm10, Ube2e2, Ankrd13c,
Picalm, Adamts1, Trappc6a, Ces1c, Slc44a4, Fbxl5, Arl2bp, Tmem256, Spp1, Psma2, Ankrd10, Tm9sf2, Shmt2, Eci3, Spp2, Churc1, Pccb, Cryzl1, G0s2, Yrdc, Cdc50a, Pabir1, Sorbs1, Pole4, Lypla1,
Hikeshi, Khk, Gdi2, Adora3, Pex39, Ltap1, Fbln5, Hrg, Ccdc126, Timm23, Hprt1, Mrpl15, Rfk, Acadl, P4hb, Zfp36l2, Atp5f1c, Hmga2, Ptcd3, Arl6ip5, Fmc1, Rpl23, Selenoh, Acsl3, Mrpl16,
Lamtor3, Mmp2, Glyatl2, Prdx1, Bckdhb, Tmt1a, Cbr4, Nae1, Tbca, Chd1l, Cstb, Hspe1, Zfyve21, Rpl10, Cope, Plpbp, Clns1a, Gal, Usp40, C1h11orf58, Acadvl, Nr1h4, Vamp4, Inmt, Hspa5,
Cltrn, Tmed7, Ppp1cc, Tspan12, Gclc, Tspan8, Ran, Fbxo9, Dstn, Psmb10, Rida, Dcn, Enpep, Tmem223, Selenow, Abcb6, Gatm, Mccc1, Napg, Lsm14a, Psma6, Slc3a1, Exosc4, Sptbn1, Gclm,
Asic3, Timcc, Mrps23, Pef1, Fndc3a, Rps19, Usp3, Rps11, Wls, Prpsap2, Ppp1cb, Cmbl, Uqcrc2, Gnpnat1, Gsta2, Folr1, UGT1A6, Rbm39, Fam174a, RT1-DMb, Cox7b, Brox, Ncbp1, Abhd8, Ranbp9,
LOC685548, Bkgd, Mpc1, Nifk, Cul3, Nudt4, Rps20, Ephx2, Snx6, Prdx2, Mrpl28, Slc7a12, Klc4, Gpx3, Tmem14c, LOC103690178, Anxa1, Cycs, Ndfip1, Cxcl12, Pcca, Taf11, Nnt, Inhbe, Mtmr6,
Arl6, Macrod1, Cs, Pbld1, Psma5, Vps51, Txndc12, Slc22a12, Lyz2, Ctsf, Lamp2, Dnaja2, Ugp2, Cdipt, Ldhal1, Prodh2, Ghdc, Ciao2a, Mrps5, Tln2, Cltc, Glul, Hnrnpk, Olfml1, Egf,
Rbp1, Dpp7, Acsm2, Adss2, Itm2c, Tagln2, Cbfb, Slco1a8, Aldh3a2, Tacr1, Tmed2, HIAT1, Pgcka1, Pah, Katnbl1, Slc25a4, Pnpt1, Nherf1, Nme1, Pecr, Ivd, Pyroxd2, Dhtkd1, Abi1, Kdelr2,
G3bp2, Use1, Rexo4, Pmpca, Dram2, Derl1, Spag9, Mrpl53, LOC302085, Serpini2, Cyp4a8, Rab5if, Rpl32, Pgrmc1, Nubp1, Srsf5, Cand1, Dusp11, Dlg1, Atp5mc2, Selenop, Cndp1, Nid2, Atp1b1, Slco1a1,
C18h18orf32, Fmo3, Ubl3, Map3k12, Ddx27, Baat, Phb2, Bola3, Sod2, Dusp7, Gucy1b2, Atp5mc1, Dio1, Dock8, Agxt2, Rrp7a, Tgoln2, Trir, Tyrobp, Atp6v0b, Hnmt, Ctsh, Gbe1, Sult1c2a, C5h1orf210,
Rab11a, Nudt7, Tbce, Ahcy, Irak1, Polr2g, Mrpl32, Pitrm1, Plekhb2, Fgf9, Npm1, Gstp1, Nat8f3, Sypl1, Mtss1, Tceal9, Cth, Atp5pb, Popdc2, Rpsa, Hibadh, Psmd6, Commd6, Nlgn2, Col4a5,
Hadhb, Vkorc1, Cdo1, Grpel1, Rbis, Nr1d2, Pnp, Washc3, Dnpep, Slc2a5, Slc22a1, Rpl39, Eif5, Glod5, Pacc1, Amacr, Tcp1

Down-regulated or lower (258):
Tpt1, Ak3, Cd74, Tpm2, Apcs, Atp5mc3, Micos10, Ndrg1, Thnsl2, RGD1561117, Fbp1, Degs1, Dcxr, Ggh, Slc22a2, Rps17, Cdc42, Slc25a25, Flna, Ibsp, Upb1, Spcs3, Manba, Med25, Hnrnpm,
Rpl21, Cisd3, Acta2, Rps8, Minpp1, Ywhah, Adh1c, Cryz, Mif, Zfp36, Ndufa5, Copz1, Bmal1, Hmgn3, Atp2b1, Ndufb10, Pxmp2, Cxxc5, Nupr1, Taldo1, Gabarap, Samm50, Btg2, Pip4k2c, Clcnka,
Crym, Snw1, Csde1, Rpl6, Slc16a1, Gc, Ndufb11, Trim28, Etnk1, Gyg1, Emc3, Slc4a4, Wbp2, Stat3, Nrep, Puf60, Tmem167b, Rtl8a, Cisd1, Coa5, Anapc5, Tspan3, Fam20c, Dmgdh, Xylt1,
Csad, Haao, Cfl1, Nsa2, Tgm2, Immt, Rin2, Casr, Ldha, Calb1, Stmp1, Irf2bpl, Mrps16, HIST1H4B, Larp4b, Cyp2e1, Wdr13, C1qbp, Dhrs11, G6pc1, Eef2, Nit1, Psmb3, Smpd1, Tff3,
Plpp3, Cib1, Lamp1, Atp5po, Wfdc2, Atp5f1d, Ap2m1, Rps15, Coq7, Plac8, Tomm20, RGD1561181, Erp29, Mgst1, Rpl29, Ndufaf8, Tsc22d1, Id2, S100a4, Tsc22d4, Jun, Commd8, Dao, Espn, Atp6ap2,
C13h1orf115, Ezr, Igfbp5, Trappc1, Faap24, Wsb2, Idh3g, Cryab, Smad5, Rpl10a, Cuta, Tmem183a, Zfp36l1, Sft2d2, Ccn2, Isyna1, Pmvk, Plbd2, Clpx, Maf, St3gal6, Pck1, Psmd3, Sert1, Etfb,
Xylb, Pnrc1, Ip6k1, Hmgn1, Cbs, Eif4g2, Ptprj, Arl8b, Aldh6a1, Akr1a1, Tagln, Fmo1, Gstt3, Prph, Sar1b, Nedd4l, Cnpy3, PTHR1, Mpnd, Epcam, Gadd45a, Brd2, Copb2, Camk2n1, Rnf10,
Armc10, Bag1, Ndufb8, Acss2, Cops9, Vdac3, Rab29, Fxyd2, Cd63, Lsm5, Eln, Apoo, Vdac2, Hcfc1r1, Gnb1, Cavin3, Lrp2, Chst10, Sparc, Rab17, Scamp2, Slc25a3, Hebp1, Rps6, Rnf19a,
Abhd14b, Tns1, Prkg2, Akr1b1, Lamtor4, Glyr1, Cotl1, Napa, Sumo3, Slc45a3, Tubb4b, Zfand6, Ndufs7, Psat1, Sgta, Grhpr, Txnip, S100a1, Banf1, Akr7a3, Mpp1, Ctdsp1, Slc17a5, Mesd, Mrfap1,
Hdac7, Atp6v1a, Abhd17c, Crat, Cdv3l1, Mtarc2, Anpep, Tprg1l, Tcea3, Ttc1, Akap4, Bsg, Pkig, Rps3a, Snx3, Rraga, Mrps25, Add3, Anxa5, Vps25, Pgam1, Slc6a18, RGD1564906, Mmp14, Eif4e2,
Msrb1, Tmem50b, Nr2f2, Plau, Kank1, Esd, Amfr, Defb1
